Gene set: LJP009 HA1E 24H-RAF 265-10
Species: Homo sapiens
Database: Enrichr library LINCS L1000 Chem Pert
Set type: genes differentially expressed after treatment with a drug or compound
Resource: https://clue.io/

Up-regulated or higher (43):
ABHD4, ADIRF, ADRB2, ANK3, ASNS, ASPN, CEACAM5, CEACAM6, CFTR, CHN1, COL11A1, COL3A1, CPT1A, CTSK, CYP1B1, EFEMP1, ERBB2, F13A1, FMO3, GREM1, HDGFL3, HSD17B6, LAMP3, LGALS4, MS4A4A,
MTHFD2, NAT1, NGRN, NNT, PEX11A, PHGDH, PRKAR2B, PXMP2, SCML1, SLC7A11, SYBU, TCTA, THBS1, TMEM106C, TMT1A, TPD52L1, TXNRD1, UCHL1

Down-regulated or lower (43):
- SST (somatostatin)
- PITPNC1 (phosphatidylinositol transfer protein cytoplasmic 1)
- SLC35F2 (solute carrier family 35 member F2)
- MYC (MYC proto-oncogene, bHLH transcription factor)
- CXCL8 (C-X-C motif chemokine ligand 8)
- MOK (MOK protein kinase)
- F2RL1 (F2R like trypsin receptor 1)
- POLG2 (DNA polymerase gamma 2, accessory subunit)
- S100A2 (S100 calcium binding protein A2)
- SERPINE1 (serpin family E member 1)
- LGR5 (leucine rich repeat containing G protein-coupled receptor 5)
- QPRT (quinolinate phosphoribosyltransferase)
- AKAP12 (A-kinase anchoring protein 12)
- PAX8 (paired box 8)
- CFLAR (CASP8 and FADD like apoptosis regulator)
- ENC1 (ectodermal-neural cortex 1)
- PEG3 (paternally expressed 3)
- BNIP3 (BCL2 interacting protein 3)
- S100A1 (S100 calcium binding protein A1)
- WFDC2 (WAP four-disulfide core domain 2)
- ELK3 (ETS transcription factor ELK3)
- ADGRL2 (adhesion G protein-coupled receptor L2)
- CLEC2B (C-type lectin domain family 2 member B)
- PPP1R1A (protein phosphatase 1 regulatory inhibitor subunit 1A)
- MUC16 (mucin 16, cell surface associated)
- CD24 (CD24 molecule)
- KRT23 (keratin 23)
- DNAJB2 (DnaJ heat shock protein family (Hsp40) member B2)
- S100P (S100 calcium binding protein P)
- MYRF (myelin regulatory factor)
- LOC100505650
- NDRG1 (N-myc downstream regulated 1)
- CCND1 (cyclin D1)
- LOXL1 (lysyl oxidase like 1)
- INAVA (innate immunity activator)
- FABP7 (fatty acid binding protein 7)
- SPRY1 (sprouty RTK signaling antagonist 1)
- KLK6 (kallikrein related peptidase 6)
- IER3 (immediate early response 3)
- LCN2 (lipocalin 2)
- SERPINE2 (serpin family E member 2)
- ENO2 (enolase 2)
- MYO10 (myosin X)
